Identification Sin3B Regulated Quiescence GSE121857 1
Homo sapiens, Enrichr library RNAseq Automatic GEO Signatures Human

Study: GSE121857
Set type: genes differentially expressed between conditions of a GEO RNA-seq study

Up-regulated or higher (250):
LHX8, STK32A, MAGEB6, CPPED1, CPQ, TMEM178B, HAS2, PRICKLE2, VASH1, TMEM100, DMD, CCDC102B, LGALS9, CMTM6, CD1D, KCNJ2, RARB, SCN3A, IQGAP2, TSPAN18, CTC-432M15.3, PCDHGA3, C7orf57, GJC3, WLS,
ZNF778, MAGEA3, SHC4, RCAN2, IL2RG, GREM2, LMO2, HLA-DRA, ZMAT1, PRDM1, THRB, OGFRL1, PLCB1, PRRT3, ABI3BP, CCN3, ZNF641, PAG1, CTD-2331H12.8, RP11-277P12.6, HLA-DPA1, ACVRL1, AKR1B1, ETV7, TMEM229B,
IRF2BPL, HLA-DPB1, JAZF1, RIPOR3, RGS4, CYP26B1, SLC1A3, LDLRAD4, CFTR, SH3RF3, DDO, GULP1, SEMA3C, GBP4, UNC13A, ZEB2, ABCG4, MGP, ETV1, FILIP1L, ACP5, ELSPBP1, MBNL3, PDE9A, DDX60,
SCN4B, PARP8, FZD7, DUSP6, TSPAN33, FBXO2, IFI27, MRAS, RNF157, RGS2, TLL1, UNC5C, C5orf15, SYT11, BMP4, RP11-463D19.2, CELF2, PGM5P4, CD74, EID1, C1QTNF1, PROS1, MAGEC1, ANKRD34C, SPATA31H1,
SPRY4, APBB1, RAB9B, CXXC5, BDKRB2, MAGEC2, TTLL7, MIR1915HG, TMEM255A, KBTBD11, RNF43, NALF1, TGFBR2, CH17-264B6.4, AL513122.1, MYLIP, F2R, STX11, SERPING1, RP11-140L24.4, BMP5, HOXC8, CRYAB, FAIM2, PPFIBP2,
ANKFN1, IFITM1, H4C14, TRIB2, DUSP13B, PLEKHB1, CRADD, KAT2B, TCF21, TMT1B, FAM131B, MGAT4A, GMPR, CHI3L1, HLA-DRB5, SUSD2, BMERB1, ARRB1, SNHG33, MMD, MEIS1, HLA-DRB1, HLA-DRB3, PLTP, NCKAP5,
GVINP1, GPC6, HSD17B2, ELL2P1, ABCC4, FIBIN, AKAP6, GNG11, ISLR, DUSP15, ATP1A1, KIF5C, SLC1A1, ARHGAP25, ARPIN, ADORA1, FAM133A, SASH1, MTTP, PDK4, AC098614.2, SLC5A3, LEF1, ITGA1, TNFRSF21,
WSCD2, GMFG, SLC37A1, RP11-231C18.3, DIXDC1, SHROOM3, ST3GAL5, IGFBP7, BTD, HECW2, NBL1, IRAG1, SECISBP2L, CYP2U1, DNAI3, SCAMP5, RAB27B, EEIG2, CYSTM1, LRATD2, TMTC1, OASL, APOD, PRKAR2B, TNFRSF1B,
CYP1A1, FAM43A, OLFML1, FZD4, PARD3B, ADAMTS1, RSPO3, SEMA5A, ARHGAP20, FOXN3, PLEKHA6, PLP1, SDC2, GPX3, PCSK1N, PRXL2A, RNF150, TRPS1, FAR2, UNC13B, HSBP1, NRG2, RBM47, HLA-DRB4, OAS2,
GRIP2, TEK, FAM89A, ZSWIM5, LA16C-306E5.2, CDH13, FXYD6, RANBP3L, ITGA7, THSD4, NFIA, SLC43A2, NQO1, CTDSPL, H2BC11, KIAA0040, RAB39B, ADAMTS5, SIPA1L2, LCP2, LRRC37A, CCDC184, COL3A1, UGT3A2, SRRM3

Down-regulated or lower (250):
SORD, ATP1A3, ANKRD20A5P, RP11-231C14.4, CERS1, WASH4P, ADAM23, PTCHD1, MTX2, COL1A2, UTY, POLR1D, EFEMP1, NFE2L3, PRKAA2, CRLF1, RPL23A, AL049829.1, CD24, ATP10A, ARHGEF26, TBX15, NBEAL1, KLHL4, CADM1,
KIF26A, RPL35A, INHBB, TREML3P, ENOX1, FHIP1A, SH2D5, MACIR, RAVER2, ITGA4, NLGN4Y, HDAC9, CES1, RFLNB, GORASP2, RPS4Y1, ANKK1, TNFRSF9, PRKY, CYP4F35P, CDH7, TMEM200C, SMO, EDARADD, FYB1,
PRSS35, RP5-862P8.2, NUDT11, EVC2, NID2, UGT1A8, TSPAN7, OCIAD2, XYLT1, MME, PCOLCE2, DSEL, PAPPA, MOCOS, KCNK1, FERP1, FRMD5, KPNA7, PSG4, GCNT1, RPS27A, IGSF3, GRK3, PPP2R2C, HOXD13,
AC008522.1, CES1P1, USP9Y, DCLK1, RPL37A, TSPAN13, SDC1, KDM5D, COL22A1, E2F7, CDH6, ITGB2, OSBPL6, CACNG4, MMP13, P4HA2, ATP8A1, GDF1, TBC1D4, SPP1, PABPC1, SLC25A6, EIF3L, COLGALT1, SESTD1,
SYT1, PCSK2, P4HA1, RIMS1, RP11-958N24.2, TENM3, GAREM1, NBEAL2, ELFN1, TTLL4, XXBAC-BPG116M5.17, TMEM47, ADA, GUCY1A2, IGF2, PAM, UGT1A10, RALGPS2, SHISA3, TOP1MT, ID4, UAP1, RAI2, EPB41L4B, BAIAP2,
HNRNPA3, COL12A1, RPL18A, CLDN11, RBMY2QP, LAPTM5, CDR1, FKBP7, LINGO1, NRG1, TOX, ADD2, MAP2, PKP3, EPB41L5, CERKL, STYK1, ITPR3, PTPRF, EDIL3, SPOCK3, SORCS2, CDS1, RPL5, EIF4EBP1,
PHKA1, KCND3, MYO1D, EEF1D, FBXL7, SFMBT2, HSPA12A, SHROOM4, ISM1, PYGB, EGFL7, AUTS2, JPH1, TTYH2, DDX3Y, PTGFR, KRT15, NCAM2, KIF17, EYA2, CHD7, TMTC2, RRAS2, MAF, NGF,
RPS18, HS6ST3, AK4, SDK1, CHRM3, TRPC4, MAN1A1, PSG5, PLA2G4A, LRRC75A, RNASET2, DNAJB4, MGAT5B, NCF2, FAM110B, PDE10A, AC013461.1, CD33, KCTD4, GPAT3, STON2, CD68, FOXG1, FRAS1, COL6A3,
PNMA2, RPL36, GDNF, ZNF385B, PTPRN, ADGRL2, KCNC1, SH3D19, PRKRA, AAMP, ZNF385D, OLA1, FBN2, RGMB, LINC02693, SF3A2, TXLNGY, ZFY, PLPP3, ADAMTS6, NCAM1, C2orf72, CCDC112, HUNK, IGSF1,
EEF2, PLEKHA3, TANC2, HNRNPA1P10, RAB11FIP4, RP11-298A10.1, RPLP1, PPIF, MRPS5, AGT, RPL26, SLC4A4, ENPP1, WASF3, GRB10, TNIK, PRDM5, MELTF, RNASEK-C17orf49, IL32, HSPG2, MMP16, PLOD1, GTPBP6, TMEM132B
